Gene set: LJP008 MCF7 24H-pracinostat-10
Species: Homo sapiens
Database: Enrichr library LINCS L1000 Chem Pert
Set type: genes differentially expressed after treatment with a drug or compound
Resource: https://clue.io/

Up-regulated or higher (153):
IFIT1, AIF1, SQSTM1, TKTL1, GNAI2, TCEAL2, CHSY1, COL1A2, TPCN1, CITED2, CAV2, CD55, TBC1D8, EZR, HMGCS1, RGS2, NEFH, MXRA7, HDAC6, MEF2C, GPR137B, INSIG1, BST2, COL3A1, NCAM1,
STXBP1, GADD45B, CTSV, CCNA1, EIF1AY, NDRG1, RNF114, FADS1, IDH1, GSTA4, NPTX2, GLRX, F13A1, TPP1, SIX1, FOLR1, TSPYL2, PNMA8A, STAT1, NPC1, HMGCR, ALDOC, FOXO4, SERPINE2, HSPA6,
SLC6A8, FGFR4, NEU1, SEPTIN6, FN1, CTSC, H2BC5, MIR22HG, EPHX1, ETV5, LRCH4, TUBB2B, PCDH17, PAPSS2, MLF1, PLEKHB1, KCNK3, SFTPA2, SLC26A2, RPS6KA2, PNMA2, AOX1, MCOLN1, C1QB, SCG2,
PBXIP1, GRK5, RGL1, IFI6, SPINK2, LGMN, CADM1, TIMP1, FXYD2, BNIP3L, FYN, NPC2, CDKN1C, FBLN5, FUCA1, TIMP3, LPCAT1, CHMP1B, GNAS, CHST12, IGFBP5, GLO1, PIH1D1, C1QA, H1-2,
CHGB, DNAJB1, TM7SF2, RRAGD, ADGRF5, CYB5A, CPVL, PLA2G15, POR, MAN2B1, MSMO1, ACAA1, TENT5A, NR4A1, CYP17A1, SLC2A3, ISG15, FOSB, PLIN2, HMOX1, SPTSSA, PCSK1N, PSAP, COL1A1, SOX9,
SFTPC, STAR, NDNF, PEG10, WFS1, ME1, CCN2, LIMCH1, DAB2, STX1A, ID1, ATP1B1, EGR1, CD163, ID2, CTSA, SND1, FOS, LMO3, PALLD, CREB3L2, TSPAN3, LGALS1, LAMP3, SAT1,
RPS4Y1, SKIC2, NCALD

Down-regulated or lower (131):
ACAT2, ADH1C, ADH5, ADI1, ADIRF, ALDH3A1, ANK3, ANP32B, ANXA1, AQP9, AUTS2, AZGP1, BCHE, BDH1, BLNK, CA12, CCNA2, CCNB2, CCND1, CD58, CDH1, CXCL12, CXCL14, DENND2D, DKK1,
DUT, EIF5A, EMP1, ERBB3, ESR1, FA2H, FHL2, FKBP11, FMOD, FXYD3, FZD10, GABRP, GAS6, GATA3, GPX2, GSTO1, HDGF, HDGFL3, HMGB2, HOXB2, HPGD, HSPA8, IFI16, IFRD2, IGHM,
IL1RN, INPP4B, IRF6, ITGB1BP1, JCHAIN, JUP, KANK1, KRT13, KRT14, KRT15, KRT19, KRT5, LTF, LXN, MAFF, MBNL1, MECOM, MLPH, MREG, MUC16, MUC5B, MYB, MYC, MYO5C, MYOF,
NBN, NETO2, NRIP1, PDGFA, PDLIM1, PDLIM4, PGR, PLAT, PLBD1, PLK1, POLE2, POU2AF1, PRSS23, PSD3, PSRC1, PTBP3, PTX3, RAB25, RAN, RBPMS, RGS5, RNH1, S100A12, SCGB2A2, SCRN1,
SCUBE2, SDC1, SERPINA1, SERPINA3, SIAH2, SLC2A10, SLC38A2, SLC5A6, SOX17, SPDEF, SPON2, SPRY2, ST14, STAT6, TACSTD2, TFF1, TLCD3A, TM4SF1, TMPO, TP53, TPBG, TRIM29, TSKU, TWF1, UBE2C,
UBE2J1, UGDH, XBP1, XIST, ZFP36L2, ZHX2
